Gene set: PRKAA2
Species: Homo sapiens
Database: Harmonizome dataset CM4AI KOLF21J CRISPRi Gene Perturbation Atlas
Description: protein kinase, AMP-activated, alpha 2 catalytic subunit. The protein encoded by this gene is a catalytic subunit of the AMP-activated protein kinase (AMPK). AMPK is a heterotrimer consisting of an alpha catalytic subunit, and non-catalytic beta and gamma subunits. AMPK is an important energy-sensing enzyme that monitors cellular energy status. In response to cellular metabolic stresses, AMPK is activated, and thus phosphorylates and inactivates acetyl-CoA carboxylase (ACC) and beta-hydroxy beta-methylglutaryl-CoA reductase (HMGCR), key enzymes involved in regulating de novo biosynthesis of fatty acid and cholesterol. Studies of the mouse counterpart suggest that this catalytic subunit may control whole-body insulin sensitivity and is necessary for maintaining myocardial energy homeostasis during ischemia. [provided by RefSeq, Jul 2008] (NCBI Entrez Gene Database, 5563)
Set type: gene perturbation
Association: gene-gene perturbation associations by differential expression of gene A following perturbation of gene B
Measurement: gene expression by RNA-seq

Increased expression (256):
CPZ, DPRX, NUTM2A, SH2D4B, LGSN, TDRD9, KRT86, LRRC66, KCNIP3, CYP2C18, SLC2A5, PCDHGB4, UPK3A, ZNF703, FPR1, BTN1A1, PON1, ACKR2, PRB3, YIPF7, ODAD1, HLA-G, SGCG, TMEM225B, CATSPERT,
NLRP7, SOX18, FAM216B, MYO1A, HBZ, RNF133, OR52A5, LGALS4, GRP, PARP3, ZNF503, CHRNG, COLEC10, HMX3, GNLY, SP6, ENTHD1, SETSIP, SGPP2, THRSP, GUCY2D, PTGER2, TDRD6, TDRD1, KHDC3L,
AIPL1, CX3CR1, GMFG, UNC45B, ADAM20, SLC25A41, CSMD3, COL16A1, GFAP, SULT1A4, XCL1, GYPB, GIMAP4, HCRTR2, TTPA, SPOCK2, LRTM3, ERVW-1, GIPC3, OTOF, AANAT, SPI1, OTOR, SPRR2E, FMO2,
ABCC11, ASB4, H2BC1, H1-2, TEX53, SMIM35, CFAP299, CFAP107, WDR97, BNIP5, AJM1, CRACDL, MINAR2, TBXT, GC, MAGIX, GATA6, SCRG1, IZUMO1, DDX43, HHEX, P2RY6, TMPRSS11F, CD6, AGTR1,
LY86, CD96, THPO, GOLGA7B, GDF9, PLEK2, ARMC12, TIMD4, VCX3B, PLB1, NR0B1, MS4A13, MYOT, RNF113B, TNFRSF13B, PLGLB2, AKR1B15, OXGR1, OPRK1, LCNL1, DQX1, ADGRA1, S100A12, DUOX2, LRRC43,
TFAP2A, OR9Q1, LIMS3, PTGDR, CSF3R, TMIGD2, OR13A1, RUFY4, DHRS7C, P2RX7, MAB21L3, C2CD4B, GFRAL, PLA2G12B, SPHKAP, DCT, LOXHD1, LAMB3, CNGB1, MB, NT5DC4, RBM24, SULT1E1, MUC17, PDZRN4,
C8orf89, KLK14, VIT, CHRNA6, GOLGA8M, CRYBA1, GOLGA8N, POU3F2, CACNA2D4, TMEM215, TRAF3IP3, TGM4, IFNK, TMPRSS12, SNTN, LY6G5C, ALLC, TMEM52B, HEPN1, PRDM8, ADM5, CD8A, CMPK2, CACNG3, KCNJ10,
NKPD1, TPPP, ANKRD30B, LOC105378220, NAT16, EPHB3, GALNT16, PPP1R42, COL1A1, INPP1, ZNF93, MOB1B, ADCY5, TCTN3, GAMT, CYP2S1, WIPI2, TUBA1B, MYORG, RGL1, PDE8B, FCHSD2, TRIM59, ZFP92, C17orf107,
AURKAIP1, GPRC6A, B3GNT3, PKIB, IGSF23, BEX3, RASA2, HECTD1, COL27A1, LRRC37A, GTF3A, S100A11, RNF20, PKM, CRNKL1, BRD2, IFT57, SCRN2, DPM1, SLC25A1, IP6K1, MED7, SNRPA1, ZNF124, ARB2A,
RDH14, TUBG1, FBXW9, PSMG2, APP-DT, P2RY12, ZNF804A, LAT, FCRLB, GINS4, GLB1L2, AADAT, C14orf132, HERPUD1, COL5A1, FNBP1, MPP3, CD44, SNRNP35, ABLIM1, CCDC86, MRPL30, RPL10, TNFRSF1A, DCAF13,
PLSCR1, MOSPD3, PIGA, SKAP1, MVP, NFIA

Decreased expression (115):
- SPAG17 (sperm associated antigen 17)
- MBD6 (methyl-CpG binding domain protein 6)
- LSM11 (LSM11, U7 small nuclear RNA associated)
- SPDYE17 (speedy/RINGO cell cycle regulator family member E17)
- TCF24 (transcription factor 24)
- KCND1 (potassium voltage-gated channel subfamily D member 1)
- RNF103 (ring finger protein 103)
- BGN (biglycan)
- MASP1 (MBL associated serine protease 1)
- OR2A14 (olfactory receptor family 2 subfamily A member 14)
- AKR1C1 (aldo-keto reductase family 1 member C1)
- PPP1R9B (protein phosphatase 1 regulatory subunit 9B)
- NXPH1 (neurexophilin 1)
- RPL31 (ribosomal protein L31)
- ZMAT5 (zinc finger matrin-type 5)
- MYH9 (myosin heavy chain 9)
- SULT6B1 (sulfotransferase family 6B member 1)
- RCSD1 (RCSD domain containing 1)
- GDNF (glial cell derived neurotrophic factor)
- FAM178B (family with sequence similarity 178 member B)
- PER3 (period circadian regulator 3)
- C16orf54 (chromosome 16 open reading frame 54)
- OR2A42 (olfactory receptor family 2 subfamily A member 42)
- ALDH1A2 (aldehyde dehydrogenase 1 family member A2)
- TPH1 (tryptophan hydroxylase 1)
- CHD5 (chromodomain helicase DNA binding protein 5)
- FPR3 (formyl peptide receptor 3)
- DRP2 (dystrophin related protein 2)
- B3GALT2 (beta-1,3-galactosyltransferase 2)
- VENTX (VENT homeobox)
- PRSS50 (serine protease 50)
- KCNAB3 (potassium voltage-gated channel subfamily A regulatory beta subunit 3)
- DGAT2 (diacylglycerol O-acyltransferase 2)
- P2RX1 (purinergic receptor P2X 1)
- TBC1D3L (TBC1 domain family member 3L)
- BTNL2 (butyrophilin like 2)
- EFCAB12 (EF-hand calcium binding domain 12)
- SMTNL1 (smoothelin like 1)
- ACOX2 (acyl-CoA oxidase 2)
- BMX (BMX non-receptor tyrosine kinase)
- ZAR1L (zygote arrest 1 like)
- SLC5A5 (solute carrier family 5 member 5)
- CFAP100 (cilia and flagella associated protein 100)
- ZNF471 (zinc finger protein 471)
- ADRA2A (adrenoceptor alpha 2A)
- MMD (monocyte to macrophage differentiation associated)
- PATZ1 (POZ/BTB and AT hook containing zinc finger 1)
- TRPC3 (transient receptor potential cation channel subfamily C member 3)
- DCK (deoxycytidine kinase)
- LRRC57 (leucine rich repeat containing 57)
- PKDCC (protein kinase domain containing, cytoplasmic)
- CUL9 (cullin 9)
- LAMTOR2 (late endosomal/lysosomal adaptor, MAPK and MTOR activator 2)
- JAK2 (Janus kinase 2)
- SMIM10L2A (small integral membrane protein 10 like 2A)
- SPATA2L (spermatogenesis associated 2 like)
- IFIT1 (interferon induced protein with tetratricopeptide repeats 1)
- STARD5 (StAR related lipid transfer domain containing 5)
- FOSL2 (FOS like 2, AP-1 transcription factor subunit)
- SPDYE21 (speedy/RINGO cell cycle regulator family member E21)
- ANKRD45 (ankyrin repeat domain 45)
- GRIK3 (glutamate ionotropic receptor kainate type subunit 3)
- EDIL3 (EGF like and discoidin domains 3)
- GLMP (glycosylated lysosomal membrane protein)
- NFRKB (nuclear factor related to kappaB binding protein)
- PPARA (peroxisome proliferator activated receptor alpha)
- RGMA (repulsive guidance molecule BMP co-receptor a)
- AMPD2 (adenosine monophosphate deaminase 2)
- GRWD1 (glutamate rich WD repeat containing 1)
- TPRG1 (tumor protein p63 regulated 1)
- TBPL1 (TATA-box binding protein like 1)
- SLC15A2 (solute carrier family 15 member 2)
- LIN9 (lin-9 DREAM MuvB core complex component)
- OVOL2 (ovo like zinc finger 2)
- TCF12 (transcription factor 12)
- NDUFS1 (NADH:ubiquinone oxidoreductase core subunit S1)
- VPS29 (VPS29 retromer complex component)
- SCAF11 (SR-related CTD associated factor 11)
- CDKL4 (cyclin dependent kinase like 4)
- ELMO3 (engulfment and cell motility 3)
- RASGEF1C (RasGEF domain family member 1C)
- SMIM1 (small integral membrane protein 1 (Vel blood group))
- CFAP410 (cilia and flagella associated protein 410)
- SSR4 (signal sequence receptor subunit 4)
- RSRP1 (arginine and serine rich protein 1)
- TEDC1 (tubulin epsilon and delta complex 1)
- TIMMDC1 (translocase of inner mitochondrial membrane domain containing 1)
- DPCD (deleted in primary ciliary dyskinesia homolog (mouse))
- CDK8 (cyclin dependent kinase 8)
- MBTPS2 (membrane bound transcription factor peptidase, site 2)
- PPFIA2 (PPFI scaffold protein A2)
- ABL2 (ABL proto-oncogene 2, non-receptor tyrosine kinase)
- RNFT1 (ring finger protein, transmembrane 1)
- MECP2 (methyl-CpG binding protein 2)
- MAGI1 (membrane associated guanylate kinase, WW and PDZ domain containing 1)
- METTL14 (methyltransferase 14, N6-adenosine-methyltransferase non-catalytic subunit)
- ZNF827 (zinc finger protein 827)
- TMEM245 (transmembrane protein 245)
- GRTP1 (growth hormone regulated TBC protein 1)
- EMC9 (ER membrane protein complex subunit 9)
- CAMKK2 (calcium/calmodulin dependent protein kinase kinase 2)
- C14orf93 (chromosome 14 open reading frame 93)
- ZBTB24 (zinc finger and BTB domain containing 24)
- STS (steroid sulfatase)
- NARS2 (asparaginyl-tRNA synthetase 2, mitochondrial)
- AFAP1L1 (actin filament associated protein 1 like 1)
- EEF2K (eukaryotic elongation factor 2 kinase)
- RPLP2 (ribosomal protein lateral stalk subunit P2)
- CHRNE (cholinergic receptor nicotinic epsilon subunit)
- CDH1 (cadherin 1)
- AKR1E2 (aldo-keto reductase family 1 member E2)
- CMBL (carboxymethylenebutenolidase homolog)
- PRMT2IP (PRMT2 interacting protein)
- TRAF3IP2 (TRAF3 interacting protein 2)
- CIMAP3 (ciliary microtubule associated protein 3)
